Set: Genes Up-Regulated In Foxp2/Olfm3-expressing Neurons Of zQ175DN Vs WT PMID32681824
Species: Mus musculus
Database: Enrichr library HDSigDB Mouse 2021
Study: PMID:32681824
Set type: gene signatures collected for Huntington's disease research
Resource: https://www.hdinhd.org/

Genes (187):
Ablim1 Abr Acyp2 Adcy2 Agbl4 Ank2 Ankfn1 Ano6 Arb2a Arhgap39 Arid5b Asic2 Atp1a3 Atp1b1 Atp8a2 Atp9a Bicra Brinp3 Cacna1b Cacna1e Cacna2d1 Camk1d Camk2d Camta1 Ccdc85a
Cdc42bpa Cdh10 Cdh18 Cdh8 Cdk14 Cntn3 Cntnap2 Creb1 Cux1 Dennd1a Dgkb Dgki Dhx30 Dlgap1 Dmd Dnm1 Dok6 Edil3 Ehmt1 Epb41l4b Epha6 Esrrg Evl Exoc4 Exoc6b
Fbxw4 Fgf12 Flnb Fndc3b Foxn3 Frmd4a Frmd5 Frmpd4 Gabbr2 Gabrb1 Galnt16 Garnl3 Gmds Gpm6a Gpr45 Gria1 Gria4 Grid2 Grik4 Grm3 Gulp1 Hcn1 Hivep3 Igf1r Itch
Itsn2 Kcnb2 Kcnd3 Kcnip1 Kcnma1 Kctd8 Kdm2b Kif1a Kif5a Large1 Lhfpl3 Lingo2 Lrp1b Lrpap1 Lrrtm4 Magi2 Magi3 Map2 Mast4 Mctp1 Me3 Med13l Meis1 Mgat4c Mgll
Mkln1 Morf4l1 mt-Co2 mt-Co3 mt-Nd1 mt-Nd4 Myo16 Nav2 Nkain2 Nlgn1 Nr3c2 Nrxn2 Ntm Nxpe4 Ogt Osbpl9 Otud7b Pak5 Parp8 Pcca Pcdh9 Pcsk1n Pde1a Pdzrn4 Phc2
Phlpp1 Pid1 Plxna4 Ppfia2 Ppm1e Ppm1h Prkar1b Ptchd4 Ptk2 Ptprd Ptprt Qtman Rabep1 Ralyl Ranbp17 Rbfox3 Reps2 Rere Rimbp2 Rsrp1 Rufy3 Runx2 Scaper Sema3a Sergef
Sgcz Shank2 Slc24a2 Slc4a10 Slc7a14 Slc8a1 Slit2 Snrpn Sntg1 Snx29 Sobp Srgap3 Srrm4 St6galnac3 Sybu Syn1 Syn3 Syt7 Tbl1x Tcf4 Tenm1 Tenm3 Thrb Tmem117 Tmem196
Tmtc1 Tnr Ttc28 Tulp4 Ube3a Upp2 Usp29 Uty Vsnl1 Vwc2l Xkr4 Zbtb20
